Organism: Homo sapiens
Source: Harmonizome dataset CMAP Signatures of Differentially Expressed Genes for Small Molecules
Set type: small molecule perturbation
Association: gene-small molecule associations by differential expression of gene following small molecule perturbation
Measurement: gene expression by microarray

Increased expression (98):
- ABI2 (abl interactor 2)
- APOE (apolipoprotein E)
- ARHGEF4 (Rho guanine nucleotide exchange factor 4)
- ARL4D (ARF like GTPase 4D)
- ATP2A3 (ATPase sarcoplasmic/endoplasmic reticulum Ca2+ transporting 3)
- ATP6AP2 (ATPase H+ transporting accessory protein 2)
- BPIFA1 (BPI fold containing family A member 1)
- CA9 (carbonic anhydrase 9)
- CABIN1 (calcineurin binding protein 1)
- CAMK4 (calcium/calmodulin dependent protein kinase IV)
- CAMSAP1 (calmodulin regulated spectrin associated protein 1)
- CC2D1A (coiled-coil and C2 domain containing 1A)
- CD82 (CD82 molecule)
- CDH15 (cadherin 15)
- CDH8 (cadherin 8)
- CNPY4 (canopy FGF signaling regulator 4)
- COL16A1 (collagen type XVI alpha 1 chain)
- CSNK1E (casein kinase 1 epsilon)
- CTSZ (cathepsin Z)
- DAAM2 (dishevelled associated activator of morphogenesis 2)
- DENND2B (DENN domain containing 2B)
- DIO2 (iodothyronine deiodinase 2)
- DLK2 (delta like non-canonical Notch ligand 2)
- DSTYK (dual serine/threonine and tyrosine protein kinase)
- DUSP1 (dual specificity phosphatase 1)
- DVL2 (dishevelled segment polarity protein 2)
- DYRK1A (dual specificity tyrosine phosphorylation regulated kinase 1A)
- EDA (ectodysplasin A)
- ELL2 (elongation factor for RNA polymerase II 2)
- EPHB2 (EPH receptor B2)
- EVPL (envoplakin)
- FBXW10B (F-box and WD repeat domain containing 10B)
- FCGRT (Fc gamma receptor and transporter)
- FFAR2 (free fatty acid receptor 2)
- FN1 (fibronectin 1)
- FOS (Fos proto-oncogene, AP-1 transcription factor subunit)
- GMPR (guanosine monophosphate reductase)
- GNA14 (G protein subunit alpha 14)
- GSK3A (glycogen synthase kinase 3 alpha)
- GZMK (granzyme K)
- HGF (hepatocyte growth factor)
- HLA-DRA (major histocompatibility complex, class II, DR alpha)
- HSF2BP (heat shock transcription factor 2 binding protein)
- IL27RA (interleukin 27 receptor subunit alpha)
- ITGA10 (integrin subunit alpha 10)
- ITGA3 (integrin subunit alpha 3)
- KCNN1 (potassium calcium-activated channel subfamily N member 1)
- KDM5C (lysine demethylase 5C)
- KLHL22 (kelch like family member 22)
- LIME1 (Lck interacting transmembrane adaptor 1)
- LOXL3 (lysyl oxidase like 3)
- MAP2K7 (mitogen-activated protein kinase kinase 7)
- MAPK8IP1 (mitogen-activated protein kinase 8 interacting protein 1)
- MBNL2 (muscleblind like splicing regulator 2)
- MCM3AP (minichromosome maintenance complex component 3 associated protein)
- MTA2 (metastasis associated 1 family member 2)
- MYL10 (myosin light chain 10)
- MYOF (myoferlin)
- NCR3 (natural cytotoxicity triggering receptor 3)
- NDST1 (N-deacetylase and N-sulfotransferase 1)
- NECTIN1 (nectin cell adhesion molecule 1)
- ONECUT2 (one cut homeobox 2)
- PDZD2 (PDZ domain containing 2)
- PGLYRP4 (peptidoglycan recognition protein 4)
- PLCD1 (phospholipase C delta 1)
- PLPPR2 (phospholipid phosphatase related 2)
- PLTP (phospholipid transfer protein)
- PPP2R5B (protein phosphatase 2 regulatory subunit B'beta)
- PPP5C (protein phosphatase 5 catalytic subunit)
- PTCH2 (patched 2)
- PTGIS (prostaglandin I2 synthase)
- RPH3A (rabphilin 3A)
- RPS6KA6 (ribosomal protein S6 kinase A6)
- SAG (S-antigen visual arrestin)
- SECTM1 (secreted and transmembrane 1)
- SEMA3B (semaphorin 3B)
- SFTPB (surfactant protein B)
- SGCD (sarcoglycan delta)
- SLC16A5 (solute carrier family 16 member 5)
- SLC30A3 (solute carrier family 30 member 3)
- SLC48A1 (solute carrier family 48 member 1)
- SLC52A1 (solute carrier family 52 member 1)
- SMARCA1 (SNF2 related chromatin remodeling ATPase 1)
- STX2 (syntaxin 2)
- SULT4A1 (sulfotransferase family 4A member 1)
- SYNDIG1 (synapse differentiation inducing 1)
- TG (thyroglobulin)
- TLN2 (talin 2)
- TNKS (tankyrase)
- TRBC1 (T cell receptor beta constant 1)
- TTC38 (tetratricopeptide repeat domain 38)
- UBE3A (ubiquitin protein ligase E3A)
- UBXN6 (UBX domain protein 6)
- VWA5A (von Willebrand factor A domain containing 5A)
- WIZ (WIZ zinc finger)
- ZC3H7B (zinc finger CCCH-type containing 7B)
- ZFP64 (ZFP64 zinc finger protein)
- ZNF76 (zinc finger protein 76)

Decreased expression (98):
MAST3 CYP20A1 RBM42 NPY1R TNKS2 PARP12 RHOBTB2 NXPE3 C1orf159 TCIRG1 SOWAHC YY2 LYPLA2P1 P3H4 NT5E PCBP4 PODXL FOXC1 ZSCAN26 KCNK12 COQ8A CDK3 NSMF LYPD1 PARP16
FAM53B NPY5R GPR87 ZNF286A PDZRN3 TUBA3C PCSK7 INAVA MTCL1 NEAT1 MYH9 CUEDC1 PLD2 CDK20 SYNGR3 RNF126P1 DGAT1 ANXA1 MOSPD3 TRABD TMEM209 HIRA H4C6 SMPD2 THBS3
TTF2 SETD1A IL15RA ADCY7 DBF4B PLEC NHLRC2 SLC25A23 PLXNA3 USP19 PPIP5K1 NAV2 H3C6 TIMM50 UNC119 PEX26 COPZ2 DRC9 LZTR1 MMP15 BCL11B PIM1 KYAT1 SLC12A8 MACROH2A2
EGR3 VPS54 TAP1 CEP170B ZNF165 LYPD3 STON1 PLEKHB1 ZNF394 TPST2 TESC ZNF428 BCORL1 OLFML3 MUL1 QDPR CEMIP TMEM62 TRAPPC14 CCDC85C STARD5 LY6D RGS19

Gene set: glimepiride-2809
